Organism: Homo sapiens
Source: Enrichr library LINCS L1000 Chem Pert
Set type: genes differentially expressed after treatment with a drug or compound
Resource: https://clue.io/

Up-regulated or higher (49):
TLCD3A, PPP1CA, PTK2B, CTF1, EHMT1, CCL5, ARID5B, GYS1, FBXL12, ARHGEF3, PTPN18, BSPRY, LOC145678, TBC1D1, CPNE6, JUN, ABCA5, HLF, UTP14A, ALPK1, DICER1, TMEM97, DNAH3, UBQLN2, SNHG20,
C5, APOE, DDX28, ITCH, GABBR2, TMCO1, ATP1A1, TAF4, ASAH1, NR4A3, SMYD3, LSM14A, ABCA4, ARHGAP19, BCL10, HNRNPA3, ASMTL, SYK, ANO10, UBE2C, AP2S1, AURKA, RFC2, ATP11A

Down-regulated or lower (51):
ADGRB3, ANXA11, AP1M2, APLNR, ARHGAP33, ATF7IP, ATP8B2, BAD, BPIFA1, BTBD7, CASQ2, CDC14B, COL8A1, DCAF16, DHRS2, DIAPH1, EEF1E1, EGFR, EIF5A, EVA1B, FBXO9, FH, GAA, HBB, HHEX,
HRC, LINC00472, MAPKAPK2, NUS1P3, OSGIN1, PSMC6, PUS7L, RECK, RNH1, RPAIN, TMED10, TNFRSF4, ZNF274, ZNF783, ZNF787, ZNF79, ZNF821, ZNF83, ZNF862, ZNHIT2, ZNHIT3, ZNHIT6, ZSCAN12, ZSCAN18, ZSCAN2,
ZYX

Gene set: CPC019 HA1E 6H-BRD-K98824517-10.0
